# BRD-K74133369_495455_HT29_6.0_h_10.0_um

Organism: Homo sapiens
Source: Harmonizome dataset LINCS L1000 CMAP Signatures of Differentially Expressed Genes for Small Molecules
Set type: small molecule perturbation
Association: gene-small molecule associations by differential expression of gene following small molecule perturbation
Measurement: gene expression by L1000 assay

Increased expression (24):
- AGR2 (anterior gradient 2, protein disulphide isomerase family member)
- APOD (apolipoprotein D)
- ARHGEF2 (Rho/Rac guanine nucleotide exchange factor 2)
- ASNS (asparagine synthetase (glutamine-hydrolyzing))
- ATF3 (activating transcription factor 3)
- CARS1 (cysteinyl-tRNA synthetase 1)
- CBS (cystathionine beta-synthase)
- CDKN1A (cyclin dependent kinase inhibitor 1A)
- DDIT3 (DNA damage inducible transcript 3)
- DDIT4 (DNA damage inducible transcript 4)
- EIF4EBP1 (eukaryotic translation initiation factor 4E binding protein 1)
- FHL2 (four and a half LIM domains 2)
- GDF15 (growth differentiation factor 15)
- INSIG1 (insulin induced gene 1)
- JCHAIN (joining chain of multimeric IgA and IgM)
- MTHFD2 (methylenetetrahydrofolate dehydrogenase (NADP+ dependent) 2, methenyltetrahydrofolate cyclohydrolase)
- NETO2 (neuropilin and tolloid like 2)
- NIBAN1 (niban apoptosis regulator 1)
- PHGDH (phosphoglycerate dehydrogenase)
- TRIB3 (tribbles pseudokinase 3)
- TSC22D3 (TSC22 domain family member 3)
- TUBB2A (tubulin beta 2A class IIa)
- VEGFA (vascular endothelial growth factor A)
- XBP1 (X-box binding protein 1)

Decreased expression (3):
LOC100505650, TLE1, ZDHHC6
